# BRD-K79090631_CGP-60474_A549_24_h_1.11_um

Organism: Homo sapiens
Source: Harmonizome dataset LINCS L1000 CMAP Signatures of Differentially Expressed Genes for Small Molecules
Set type: small molecule perturbation
Association: gene-small molecule associations by differential expression of gene following small molecule perturbation
Measurement: gene expression by L1000 assay

Increased expression (379):
PER3, TPSB2, STK10, COL1A2, HBE1, FYB1, PPP1R3C, FEZ1, CSRP2, HLA-DRA, SPP1, FOS, HLA-E, PDZD2, TMEM14B, FST, TFAP2A, RGS5, SERPINA3, FABP4, TIAM1, BACE2, IDS, HLA-DPB1, SPINK4,
SMYD3, TPSAB1, EFEMP1, TSPAN13, TFPI, AIF1, SERPINA5, CPB1, DAAM2, BHLHE40, A2M, MUC16, OLR1, NDUFA1, ZNF331, RAC2, SOX17, AMFR, MMP11, IFITM1, CBS, SPARC, COL14A1, EPHA3, BSG,
1060P11.3, HLA-G, PBLD, FXYD5, ASAP2, SMARCA4, AQP9, ADD3, CYBRD1, STXBP2, ANGPTL2, EIF2S3, PLAU, PTTG1IP, CYP2J2, CTSO, TUBB2B, HTRA1, TRIM2, SERPING1, EPAS1, INHBA, FBLN1, CDKN1C, PSMB9,
CD74, SELENOP, C1orf54, ADH1B, COL11A1, FOSB, CCL20, MUC1, WSB1, GAA, SDC2, ECM1, HCAR3, SSR3, ASAH1, SERPINF1, FMO2, CILP, KCNJ15, CALB1, COL9A3, CTSZ, SCPEP1, PROS1, CCL8,
LAMP1, PCSK6, LGALS4, COL2A1, VDAC1, XIST, MAN1A1, TGFA, APLP2, H1-2, CXCL10, CD84, NGRN, OLFML2B, CLCA1, F13A1, PECAM1, TXNIP, LIMA1, MXRA5, CKB, PRKAR2B, LAMP3, APOD, WFDC2,
DIPK1A, CDC50B, HPGDS, ASPN, EMP1, DNASE2, NID1, ATF3, SEL1L3, SULF1, CTNNAL1, HLA-DQB1, IFI27, F8, PLAT, GALNT12, COL6A3, BAG2, ITM2A, CAPG, IDO1, MAMLD1, TRA2A, NR4A2, FBN2,
ANO1, DDR2, FGFR4, SOD2, CHRDL1, STAP2, FAM162A, HEG1, RARRES2, ANPEP, CAMP, ZSCAN18, OLFM4, MECOM, MYLK, LAPTM5, EGR2, SPARCL1, TSPAN4, FHL1, IGFBP7, KDM4B, MAPK13, MEIS2, LDB2,
MT1F, FRZB, VAT1, CTBS, PCCB, IGFBP5, PDIA5, AGT, FEZ2, CLU, SLC16A1, MAN2A1, CCL18, PLTP, COL6A2, APOBEC3G, HACD2, IFIT1, MEIS1, RAMP1, NR4A3, RAB2A, ALDH5A1, RNF128, ENPP2,
QPRT, SLPI, RGCC, GHR, COLEC12, COL6A1, H4C3, GRN, CPE, EXPH5, KCNMA1, FOLR1, RSAD2, CCN3, TSPAN7, MCUR1, MYCL, IL6, LOX, TNFSF10, GPX1, IL1B, LOC100272216, GPM6A, CD36,
LY96, SORT1, PHLDA2, CHI3L1, CD55, CADM1, RBP1, WLS, CCL5, SPON1, GAGE3, MFAP5, COL3A1, CD302, CPM, IFITM2, FOXF1, MN1, MEF2C, PDE4DIP, TMOD1, MME, ANOS1, PTGS1, RGL1,
PLVAP, ITGA4, SCARB2, HLA-DQA1, LAMP2, VTCN1, THY1, GM2A, IFITM3, NMU, GFOD1, GPC3, IRF6, TIMP3, ERBB4, GAS6, VEGFA, EGR1, GPER1, SLIT2, SFRP4, PSPH, FRY, MGP, CLEC2B,
ATP10B, SNX10, FAM107A, SCD5, CTTN, PXDN, WFDC1, HLA-C, HLA-DMA, LRRC17, DDOST, PYCARD, GPNMB, IL13RA2, TKTL1, CFB, SVIL, MT1E, RCAN1, FGF13, PLPP1, MAOA, G0S2, HLA-DPA1, BCHE,
LTBP1, SSR4, ACOT13, TPP1, PPFIA1, EXT1, ISG15, POSTN, HLA-B, EPCAM, DSP, DKK3, VSIG4, ACKR3, ECM2, TDO2, ZFPM2, SERPINE2, RAB31, CFI, DYNC1I1, CTSK, MAGT1, MXRA7, LEPR,
PRDX2, EIF5A, E2F2, FAM8A1, VNN1, BEX1, SCG2, BHLHE41, GPX3, APOC2, IL1A, PHLDA1, PRKCI, CP, TMSB15A, PFKM, JAM2, PCK1, IFI6, FABP1, IKZF1, TMEM176B, TTC3, MT1M, ABCA8,
LRRC15, TCF4, SORD, FBN1, PCYOX1, STC1, EGFL6, SLC38A1, PRSS21, CEP70, AQP1, BEX4, CCN1, LGALS3BP, PDGFC, ST14, ST18, GSTM3, LRBA, TMEM47, C3, IFIT2, PHACTR1, ADIRF, CAV2,
MMP9, IGLL1, CPVL, SPINT1

Decreased expression (220):
DDX3X, CCNB2, S100P, BTG1, MARCKSL1, CD24, IGFBP4, PDE4B, MAGEA3, CDC42EP4, DNAJB1, MALL, HMGCS1, DCK, GNE, TARP, CSE1L, RARRES1, TFF1, NRIP1, CIAO3, RNPS1, PPP3CA, TCF7L2, TYMS,
IDI1, RBM34, PRC1, MELK, HSPH1, IRS2, WASHC4, DNAJA1, SRGN, DDX39A, CCNA2, KRT10, CXCL1, ALDH3A2, S100A12, CHORDC1, RIOX1, NEFL, TLE1, KRT18, RAB4A, HNRNPA1, ANXA3, ALDH2, LIMCH1,
CEBPZ, HSP90AA1, TIMM9, SNRPB, NOL11, MTUS1, PWP1, SLC38A2, HPGD, GPX2, NFIB, CEACAM6, SLC6A14, MARCKS, SFN, ALDH3A1, MMP7, MYO10, FBL, RPL36AL, CA12, GRWD1, ADGRG2, SLC30A1, CXCL14,
NAV2, POLE2, SCGB1D2, IER5, USP22, CEACAM5, AURKA, CDCA4, ST3GAL5, UTP3, SCGB2A2, NUP62, ARPC5L, RGS2, XBP1, PDLIM5, TNPO1, CRK, CXCL5, TACC2, VCAN, RRS1, AQP3, LYZ, CALML3,
MRPS12, PPFIBP2, TOB1, SYNCRIP, DLGAP5, UBE2C, TGFBR2, GRB7, PLCXD1, DKK1, DDX52, TOP2A, SERPINB3, NUP85, CSNK1D, NRG1, S100A10, DUSP5, TMEM97, CALML5, CDC25A, RGS4, TPD52L1, IGF1R, ZFP36L1,
PIP4K2B, TSC22D1, ATP1B1, PIK3R1, AMD1, CASP7, KIF14, KRT6B, AKR1B10, TMPO, JMJD6, DICER1, TXLNA, VCP, KLF4, HSPA2, PEG10, CDK7, RAE1, SMAD3, GABRP, SCGB2A1, MRPS2, TUBA4A, TBL1X,
SACS, DDIT4, MBNL1, TBC1D4, HSPA8, MYBPC1, HMOX1, CSGALNACT1, USP7, CTBP2, AHNAK, LTF, GEMIN4, SPTBN1, ID1, ADGRG6, GABPB1, AUTS2, ASPM, CDC20, NOP56, TSKU, KRT15, KAZN, NR2F2,
UBAP2, KRT7, PACSIN2, CDC25B, ACTN1, ID2, RIN2, HSPA1A, ZNF185, GSPT2, TOMM70, SERPINB5, LY6D, EAPP, PCNA, SUV39H1, CLTC, NOP16, TCN1, H2AX, ARHGEF3, SLC22A3, MLPH, MKNK2, HOPX,
ADO, TSPYL5, DDX10, HNRNPD, UBE2S, STOML2, CANT1, HOXC6, PLK1, MB, GRB10, PTX3, ESF1, CLTA, RHOB, BLMH, ASCC3, BAG3, TM4SF1, PUF60
